AF-99-HA02_10uM (part 1 of 2)
Homo sapiens, Harmonizome dataset NIBR DRUG-seq U2OS MoA Box Gene Expression Profiles

Dose=10uM, At-7519, CDK1/Cyclin B Inhibitors;Inhibitors of Signal Transduction Pathways;CDK2/Cyclin A Inhibitors;Apoptosis Inducers targeting CCNA2, CCNB1, CDK1, CDK2 (Novartis, 11338033)

Link: https://pubchem.ncbi.nlm.nih.gov/compound/11338033
Set type: drug perturbation
Association: gene-drug perturbation associations by differential expression of gene following drug perturbation
Measurement: gene expression by RNA-seq

Increased expression (1572):
RPLP1, RPLP0, TMSB10, RPL12, GNAS, YBX1, TAGLN, EGR4, SERF2, COTL1, RPLP2, OAZ1, RPSA, IER3, RPS2, SELENOW, TMA7, OST4, SH3BGRL3, GUK1, RPS12, NBEAL1, NME1-NME2, FKBP1A, NDUFAF8,
PSMD2, FTH1, IER2, ARC, CSKMT, FTL, PPP1R14B, PFN1, RPS19, COX6B1, TSPO, COX8A, GPX1, NENF, TUBA1B, RANBP1, RPS21, MZT2B, GPX4, RPS20, RPS11, MDK, DISP3, TFDP1, ATOX1,
C19orf33, RNASEH2A, PEBP1, IRAK1, CTSB, TAGLN2, UBA52, S100A10, TXNL4A, BRK1, CHCHD2, DNPEP, LY6E, ARPC2, SELENOH, PGK1, POTEF, OCIAD2, ATP5F1E, TIMP1, SLC25A39, CST3, UQCRQ, SNF8, DDOST,
ECHS1, LARP6, COX6A1, RPL35, PRDX1, PHLDA2, ATP6V0B, APRT, HCFC1R1, LSM4, PEA15, GAPDH, ARPC1B, EIF3C, TMED9, CSDE1, HRNR, PPIB, MZT2A, CD81, CD63, PABPC4, EI24, RPS10, DRAP1,
TPI1, UBL5, P4HB, MYL9, ITGB5, AP2M1, EIF4G2, RHOA, ATP5F1B, PRELID1, ENO1, RPL38, MDH2, PCBP2, S100A2, TAF10, TMEM147, NME2, TMBIM6, POLR2L, CIAO2B, LIMK2, RPL32, UQCR10, RPS9,
PDIA6, NEDD8, NDUFB2, CAPNS1, MYDGF, TYMS, CD59, CALM3, QSOX1, CSRP1, SRMS, HLA-B, MT2A, CYB5R3, RPL27, NME4, MTCH1, ATP5PF, BOLA3, BUD23, S100A9, SMDT1, CD151, C12orf75, RPL9,
SPARC, BLOC1S1, FOSB, PIGT, PPDPF, RPL8, KDELR2, POLR2I, RPL27A, TXNDC5, TLE5, YBX3, PRDX5, XAGE1A, UQCRH, RPL41, TMED3, RNASEK, UQCR11, CD99, BCL7C, SELENOM, AKR1B1, FKBP1C, MYL6,
XRCC6, TMEM219, GSTP1, HBA2, COX4I1, RPS15, RPL18A, RPS24, DGUOK, CDK4, SRP14, RNF7, AHCY, GPAA1, SDC4, TBCB, CDK2AP1, CDC42, RPL36, MYL6B, KRT81, LMAN2, ARPC1A, FOS, FAU,
ATP5MG, HLA-C, ATP5MC1, SERPINE1, TGM2, PARK7, RPL22, NDUFB9, NT5DC2, PCBD1, MYL12B, RBM3, NPC2, CAP1, TMEM54, NBDY, TADA3, EMC10, CLIC1, POLR2E, LOC112694756, HSBP1, RPL31, EFHD2, TK1,
COXFA4, CAPN2, ANXA2, TMED10, VTI1B, VIM, SSR4, HMGA1, PRDX2, MPRIP, ROMO1, ANXA5, VOPP1, NHP2, ARF5, CAPZB, COMT, HBA1, BCAP31, RNF103-CHMP3, B2M, ACTG1, GNAI2, PYCR1, RPN1,
BIRC5, POLR2F, FLII, RPS27A, PHPT1, MGST3, TUBA1A, SLC25A37, BSG, COX7A2, PABPC1, POMGNT1, IDS, RPL37, DMKN, FSTL1, ATRAID, FXYD5, B4GALT2, PDCD5, SFTPA2, STMP1, TXN2, LSM7, KCNMA1,
HINT1, TMED4, PFDN5, RPN2, ARPC4-TTLL3, NUTF2, EIF3I, GTF3A, DEF8, TOMM7, RAD23A, METRN, TPM2, ABHD14B, PRDX4, CLU, COX5A, NDUFA7, DGCR6L, VPS72, PLP2, TRMT112, CKS1B, MXRA7, SPCS3,
PAGE2B, IFI27L2, S100A11, HLA-A, C1QL1, FAAP20, TMEM106C, PRDX3, PLOD1, RAN, HNRNPC, CCNI, CSAG3, NELFCD, COX6C, ERGIC3, NDUFB8, FIBP, ANAPC11, THY1, ITGAE, CSTB, TMEM134, ERP29, MAGEA4,
LAMTOR1, USB1, EVA1A, CALR, COPS9, APLP2, IL32, DBI, MMP9, RPS29, DYNLRB1, JTB, TMEM14C, SUMO2, SNRPC, FLOT1, PHB2, DUSP2, EIF5AL1, NDUFA3, CD320, TOMM22, RPL39, VSTM1, GNPDA1,
MGAT4B, PSMD8, CAVIN1, MRPL33, NDUFAF3, CSNK2B, CNPY2, HSP90AA1, GHITM, LEPROT, OSTC, ID3, NME1, GNB1, SLC25A21, SVIP, COX17, IER3IP1, CDC37, EEF1B2, COX7C, NAXE, ID1, PEPD, C1orf122,
RPL28, LSM5, PAGE2, ARL2, KDELR1, CETN2, RTN4, ACTN1, ELOC, RPL30, BAG6, APH1A, PLAUR, GADD45B, PRMT1, LAMP1, ATP5MF, MAZ, COX7A2L, CALB2, JUN, LAPTM4B, IFITM3, TOMM34, SLC2A4RG,
TNNT1, COL4A2, SF3B6, C5orf46, SCARA3, DNPH1, FBXW5, NDUFS6, SOD1, SDHB, VEGFB, SSR2, CAV1, PTMS, BTN3A3, PSMC3, ATP5ME, GNB2, CALM1, RPS17, TMSB4X, RPS25, NDUFB7, EDARADD, CYSTM1,
CAPZA1, MPV17, MCRIP1, DCXR, TMX2, CNN3, CFH, HIGD2A, SURF1, POLE4, CYCS, ATP6V1F, C11orf96, ATP1B2, LINC02762, AKR7A2, MLEC, TOMM5, LTAP1, RPS3A, ELOB, CLTB, PCSK7, MRPL52, ADIPOR1,
PSMB4, DDTL, PDIA3, TSPAN4, COX5B, HDLBP, SUN3, BEST1, IFITM2, COPZ2, S100A6, YIF1B, IPO4, PSME2, TMEM160, RPS27, VGF, COMMD6, ACADVL, TXNDC17, MFGE8, PPIA, FN1, RPS18, C12orf57,
CTSC, COPS7A, KISS1, UQCRC1, GLO1, APMAP, TPGS2, KIFC3, RPL14, CYB5A, MCFD2, PCLAF, PARVA, TRNP1, DCTN3, ITGA3, BIN1, PPT1, RSL24D1, METTL9, RCAN2, TUSC3, IGFBP7, OLA1, CYTL1,
NDUFV1, AGPAT1, MRPS15, TMEM109, EGR1, TMEM14B, PCNP, ENSA, ATP1A4, SEPTIN2, APEH, CANX, RPS13, IGFBP6, CD9, LRPAP1, FLNA, NDUFA11, WSB2, METTL26, TPM4, C8orf33, ZNHIT1, HDAC1, ASAH1,
NCS1, HEBP2, PTPRN, SNX17, RFLNB, CAMTA1, CIAO2A, BOLA2B, WDR45, PNPO, NDUFB11, CLEC11A, RPL10A, YWHAE, ANAPC16, NDUFA2, ACO2, TBC1D9B, RHOC, WDR1, UBB, COMMD1, SERPINA1, RPL35A, GET3,
BANF1, ETHE1, ADI1, PTPRF, DAZAP2, ZDHHC2, RPL36A-HNRNPH2, HAX1, RAB1B, PSME1, PDAP1, ATP6V0C, ZFP36, ARF3, CTTN, NDUFS5, YWHAQ, TMEM123, FGF1, SNRPD2, LDHB, MIEN1, VMA21, MYL12A, FAM177A1,
MICOS10, ITCH, NOP10, TMEM230, HEXA, ITPA, MTHFD2L, SERINC3, CALU, SOD2, HNRNPA2B1, PDZD11, ATPAF1, COPS6, MSANTD3, RPL7, FAM43A, MAPKAP1, RPS23, FIBCD1, ACOT7, CLPTM1L, UFC1, TRAP1, TAX1BP3,
EMP3, EIF2D, VAT1, PDIA4, SELENON, CMTM6, CTSA, SAA2, PFDN2, TRAPPC1, POLR2C, RPL15, DCTD, EXOSC5, TMEM98, NTAN1, CRTAP, MAP1LC3B, FAM120A, GPNMB, NDN, VDAC1, MBOAT7, GDI1, PPP2R1A,
FZD8, ATRX, TRAF7, GLIPR1, TIMM17B, EMD, RPS6, KHSRP, SNRPF, MAGED2, EGFL7, ATP6V1G1, FUNDC2, SOCS3, ADM, LAGE3, SRPX, NDUFAF2, CKB, EFEMP2, ITGB1BP1, POLD2, RPL3, ILK, OAF,
RUVBL1, RABAC1, CCT3, DGKZ, HRAS, AKT1, COLGALT1, RCN1, CENPN, CAMK2N1, RTL8C, MMP3, NDUFB1, CUTA, CDK16, TUSC2, KRT8, SSR3, FBLN1, PROCR, AK1, PPP3CA, DSTN, PHF19, TMEM158,
IDH3G, SNX3, CERS2, NDUFA13, BID, PSMA7, GRK6, LAMC2, COA1, CORO7-PAM16, CHAMP1, NPPB, DKK3, SPCS1, RPL37A, NDUFB4, COX7B, TXNRD2, ITM2B, MFSD2B, ANTXR1, PCSK1N, ERCC1, RND1, WWC3,
C19orf53, BABAM1, RPL23A, RNF11, NUDT1, SLC75A1, PEX19, RRAD, NOC2L, CPNE1, GTF3C6, PLOD3, ACTN4, ALPL, NSD2, ATP5F1D, AXL, NABP2, RPL29, NDUFB6, SEC61B, AP3S1, TNNI3, RPL26, LGALS1,
PSMB3, OPTN, AEBP1, TAF1D, NDUFA1, SKP1, ATP6V1E1, SLC25A5, TUFM, TALDO1, PIH1D1, ATP5F1C, NDUFAB1, EPB41L2, ASPH, MIS18A, PXMP2, WDR77, EIF4EBP1, CNIH1, AHCYL1, MRPL23, NDUFC2, G6PC3, CPNE2,
MFAP5, UPK3BL1, UBE2E3, PGM2L1, FURIN, ANKH, CCT4, ANXA1, HIKESHI, ID4, MAP3K13, ANAPC15, SEC61A1, SEC61G, MT1E, SRFBP1, GLTP, ST13, ATP6AP1, EIF3K, MICOS13, EEF1A1, SOAT1, UBXN6, AKT2,
MOSPD3, KLK6, MRPL24, PCLO, NAA38, HIGD1A, ANXA11, TAPBP, THBS1, HSP90B1, ATP6V0E1, RPS6KA4, CIZ1, EMC4, MYL2, PGRMC1, CCND1, GOLM1, SOCS1, TEX261, TRAPPC2L, BEX2, TSTD1, GGH, MRPL13,
CDC50A, TFRC, GRINA, ABHD12, SLC25A23, FSCN1, SERPINE2, HPS1, STK25, FKBP2, HYOU1, ECH1, PPP1CA, CKAP4, MFF, CRELD2, PKM, TMED2, MYCBP, POLE3, MMP2, FBXO17, RTL8A, CKLF, NDUFB3,
FKBP10, SELENOK, CYFIP1, DNAJC25-GNG10, PDCD2, GABARAP, FUOM, EBNA1BP2, NCAPG, HPCAL1, SNU13, CHLSN, GTF2A2, KCNH8, RAB31, HDGF, TSR3, SDHD, TMCO1, AGBL5, SLC41A3, TAF13, PGAM4, SEPHS1, MARVELD1,
CD44, DUS1L, SRSF9, RHOB, WBP2, CHPF, SAE1, CCZ1B, QDPR, NFE2L1, ARLN, HDAC3, GRN, NOMO2, PPIC, IER5L, VKORC1, EMC1, MYH9, IGFBP4, GADD45GIP1, REEP5, SLC39A1, CENPX, COPZ1,
YWHAZ, CIB2, EEF2, RAI14, SYNGR1, RPL22L1, ATG12, PRPF8, EIF2AK1, NCLN, PFKL, TMEM258, KRT7, AK5, ALCAM, HSPD1, RAB13, HAPLN1, P3H4, PSMC4, PRAF2, ACTR1B, GPR137, UROD, SUPT5H,
AUP1, COPE, DPM3, TECR, STK26, RBP1, UQCRC2, PRPF31, PITRM1, NT5C3B, DNAH10, COL6A2, SDF4, AOX1, CIB1, RPIA, ZNF428, PXDN, SNRPN, CREG1, COL4A1, MCUR1, EBPL, DNAAF5, AP1B1,
FIS1, CRTC3, SETD7, GNPTG, ATP5MC3, HNRNPUL1, CYB5D2, CHID1, PTDSS1, SNAP23, GABARAPL2, SHC1, CCDC142, ERO1A, EEF1D, CCT5, LGALS3BP, AP1M2, SLC27A5, ETFB, PARP6, SSR1, SCARB1, GPC1, DPP7,
SERPING1, GPS1, TMEM179B, CDH13, CCDC124, AP3B2, SLC38A1, UBE2D4, GINM1, EPN1, C11orf24, SUGCT, SAMD4B, ENO3, KCNJ3, MSN, TKT, WIZ, CNBP, SLC35B2, CUEDC2, TM7SF3, ETFA, GM2A, YIPF6,
ERGIC1, GAMT, GALNS, EMC3, TMEM9, ATAD3A, C1QBP, YWHAB, ATP5MF-PTCD1, PARP1, SAMD1, DAZAP1, CNRIP1, PPP2R5C, SIGMAR1, MTHFD1L, COPA, RPS28, SERF1A, RNPEP, BCL2L2-PABPN1, SCARB2, HAGH, COMMD4, LMNB2,
ATP5PD, MDH1, CLDND1, COL6A1, NDST2, SDC1, PLCD3, NAPSA, SEPTIN11, CLNS1A, SZRD1, AMFR, NUCB1, OGFRL1, TCP1, A2M, CKLF-CMTM1, CXCL8, CD164, JSRP1, XTBD1, P4HA2, MICA, POFUT1, IGSF8,
S100A13, GNG12, CMPK1, TMED5, COX20, UFD1, GDE1, OS9, ADAM9, RPL26L1, FAM107A, GTPBP6, PLAC9, CHMP2A, WTIP, NDUFC1, PDHA1, RPL11, PRKCA, POLR2J, CRELD1, PIEZO1, EDEM1, SEZ6L2, SYNJ2,
BUD31, SUMF2, EMB, CCT7, CENPH, SERPINB7, ANXA3, NDUFA6, COPRS, RAI1, LAMTOR5, GNS, COL6A3, TTYH1, MTHFD2, ANOS1, FOXM1, MRPL42, NIN, UFM1, RBX1, SMYD2, AMPD2, LOXL1, ELOA,
GNL3L, NPRL3, RALY, BAX, MAGEB2, PLCB3, KLF2, KRT17, RPS26, CHPT1, MTHFD1, SLC25A11, MT1H, RAMP2, BACE2, JMJD8, TINAGL1, CADM4, RPS6KB2, CHST14, TWSG1, RRAS, RNF141, STOML2, TMEM126B,
ASL, MORF4L1, ARPP19, SERINC2, CORO1B, RNASEH2C, RTL5, UGDH, MAPK3, TBCD, C5orf15, ZDHHC3, SYCP2, SPTSSA, MFAP2, HAPLN3, PAPOLA, RTN3, TMX1, EDF1, SLIT2, GTSF1, SRPRA, CCNY, UXT,
OPN3, NUP188, CAV2, LRRC75A, LAMA1, PRKAR2A, WASF2, SFXN3, LAPTM4A, SYNJ2BP-COX16, RSU1, SUCLG1, TMX4, SPATA20, CNN2, SLC6A8, VCX2, CHMP5, NUCKS1, ATP6AP2, SMPD4, TM2D1, LHPP, MAD2L2, DHPS,
PCCB, MRPL11, FSTL3, TYW3, AP1S1, MORN2, BEX3, SEC14L3, SELENOF, STOM, PDIA5, PCNX3, MYO5B, ARHGEF1, PTN, TMEM245, AMZ2, GALNT2, HADHB, JAM3, PPIH, GMFB, OLFM1, SNRNP200, TMEM59,
ERLIN1, RPL21, LSM3, HMGN1, DOCK5, NUPR1, DAD1, RPA3, SDCBP, CTDNEP1, TRAPPC6A, MTA1, THOC7, LRP10, NDUFA10, SEC11C, NPTN, RPS19BP1, TYRO3, COL13A1, AP2A1, TIMP2, ESM1, CNPY3, NUDCD2,
SARAF, TIMCC, TAFA5, SLC9B2, HSPB1, EIF3H, ACO1, NUBPL, CLPTM1, UBE2F, ZDHHC4, TGFB1, CISD2, HMGN2, CRABP2, CTSL, DNAJC4, OGFOD3, SUMO4, LAIR2, FPGS, KYAT1, EMC7, MAFF, FAH,
CTNNA1, HAP1, STX10, CCDC80, CDH4, MCC, SPANXB1, DNAH3, DESI2, ECM1, ZDHHC21, EEF1G, EFEMP1, FKBP3, FKBP8, C6orf15, SH3BGRL, TGOLN2, PSME3, SHKBP1, TSLIG1, SORT1, SNTA1, P4HA1, GPN1,
PCOLCE, C22orf39, CTSZ, CRYZ, DYNLT1, RMDN1, UBXN11, BROX, MLF1, TSPAN31, MAPK9, UQCRHL, TMEM14A, MAN2B1, SYT5, HSD17B1, CDH2, PLAAT1, ATP5IF1, TAF6, EIF1AX, TPD52, HACD1, KDM5B, RIN3,
NAA10, MAP1LC3B2, DCTN1, GDF15, XPNPEP3, SLC6A4, PI4KA, ABHD15, GANAB, IGFBPL1, MIF4GD, GRK2, UXS1, FDX1, MAGT1, CENPV, TFE3, MYBL2, GXYLT2, SKA2, LYPLA1, POLR2G, ERGIC2, PODXL2, FAM204A,
MPP4, BOP1, INTS1, TUBG1, TMEM256, SUMF1, DHFR, ITPK1, TIMM10, ATP6V1D, PRKAR1A, SEC23A, HIBADH, LGALS3, NRIP3, ZNF358, PAXX, EIF4G1, AK2, APLP1, ACTC1, ANXA7, PI3, ALDH9A1, TPM3,
SLIRP, SRGN, NAP1L1, JOSD2, GGCT, RFTN1, STAC, FRMD6, SCGB1D1, TWF1, MBOAT2, HSPA1B, SSRP1, WDR45B, SMPD1, LDOC1, ZCRB1, MYH16, DPP9, FARP1, UROS, ZNF302, CPSF1, GPSM3, GNG4,
FGFR1OP2, FCRLB, ARL2BP, PRNP, FLNC, BTBD1, CAMK2B, ECI2, NRDC, FRG2C, MAP3K7CL, MSRB3, CARS2, ETNK2, ERLIN2, CTXN1, CD68, ARF4, FAM162A, B3GALNT2, USP12, ENOSF1, RWDD1, HLA-E, MGLL,
ETV4, BECN1, RNF130, SRP9, UHMK1, GNAQ, TMEM43, IFI30, CTNNAL1, CAMK2N2, GRID1, ADCY8, MTPN, SGCB, NDUFA12, QSOX2, MRPL53, CSAG2, TMEM167A, NDUFA8, CLIC4, CC2D2A, COPS8, MRPL4, NCKAP1,
BCAT1, APP, CA2, LAMTOR2, XPNPEP1, TPCN1, PACS1, STUB1, PRKAR1B, DENND10, TIMM8B, ZBED11, PLIN3, ZNF185, RSRP1, RTF2, AGTRAP, MAP3K8, HPRT1, CCNB1IP1, SYAP1, PARL, HSF1, SLC25A51, MLST8,
HINT2, STYX, ATP5MC2, PARVB, OCIAD1, BCAP29, NUDT14, UBL7, MZT1, TMEM64, IL13RA1, TMED7, RPS5, SMAD2, GMPPA, DHFR2, FOXP1, ANKRD44, ZDHHC12, DPAGT1, EPAS1, SGPL1, GALNT1, EMID1, CISD3,
LMAN2L, UTS2B, NDUFS8, SMARCC1, MRPS16, URM1, TMTC3, SDHC, EWSR1, BOD1L1, KRT14, PSMD4, TREX2, COPB2, VBP1, PXYLP1, TTC9B, PTGFRN, DNASE1L1, ZNF853, IRF1, PPT2, CT45A8, RIDA, USF2,
SEPTIN7, ORMDL1, TMSB15B, SH3GLB2, PON2, FGFRL1, NCK2, BORCS7, SPANXA2, DBNDD1, EXT2, CHCHD5, NDUFS1, FAM20B, ATP8B2, PKIG, CHCHD7, CTBP1, MTCH2, HACD2, CORT, MCRIP2, SREBF2, SLC35B1, RPL4,
TSR2, HDDC2, ARL8B, MDFIC, AOPEP, SH3KBP1, LYRM4, PTK2, LMAN1, KCNQ5, SEM1, PSMB7, LAMP2, SIN3B, TSEN15, DPY19L1, IL27RA, RHBDD2, IQCK, TSPAN3, SETD9, MCCC2, PAPSS1, SPANXA1, PYURF,
CTSS, TMEM141, RPL36A, TIMMDC1, BAD, COQ6, LOX, PDPK1, KIF1C, B4GALT7, SNRPE, SMIM30, LPXN, PSMD10, SNX1, SELENOT, MTMR2, AGA, SHISA5, QTRT1, DDB1, TXNDC12, RAB5C, SUCLG2, GABRA5,
NR1H4, MFSD1, ATF6B, RAC2, ATP5PB, PIGF, ATIC, ARL5A, NFKBIZ, GNGT2, PCGF5, NSMCE2, SIDT2, XKR6, AP1S2, LOXL2, NDUFC2-KCTD14, GLIPR2, NOMO1, ABHD14A-ACY1, PCDH8, PTGES2

Decreased expression (3470):
POP7, RNPS1, SMIM12, ATG101, PRAME, SRSF3, PHLDA3, MAP7D1, SAC3D1, NNMT, MRPS34, HSPA8, METRNL, KEAP1, CDCA4, KRT10, PMEPA1, JPT1, DHRS2, TACC3, TIMM22, TNFRSF1A, UBE2C, CDCA5, TUBB4B,
MRPS18B, WDR82, ZNFX1, MAGEF1, CANT1, AEN, MRPL14, CSNK1D, PCIF1, TRIP6, MEPCE, AKIRIN1, OXLD1, APEX1, AAR2, PCBP1, C14orf119, CCNE1, SDHAF2, UBTF, PDLIM4, SCO2, DNAJB1, SAP30BP, RPP25L,
IP6K2, CDC6, COMMD5, GPAT4, MED22, PSMG3, TANK, MYEOV, CHMP7, UBE2J2, POLA2, CKS2, GTF3C5, USP22, RTCB, NINJ1, SAFB, MRPL36, TMUB2, SMIM29, CYBC1, NSUN5, RNF26, LDHA, C1orf216,
APEX2, RTF1, XPO1, PDXK, DNAJA1, MRPL44, BCAR1, TFIP11, RNF220, RELA, PRCC, GEMIN7, NXT1, SMG9, CDC34, RRP36, TMEM115, CPSF4, RPL7A, SUV39H1, CSTF1, MVK, PGRMC2, ZNF581, ADRM1,
NUP62, CEBPG, FASTKD4, MRPL34, MOB2, CDCA8, UBXN1, DUS2, TAF11, PLEKHG3, MID1IP1, CCDC12, SAP130, CENPF, MRPS26, PROSER2, CCDC137, KIF22, DDX56, CCNB1, C1orf198, TRAPPC3, KIF2C, MRM2, UBE2I,
GPN2, C19orf81, TMEM37, LSM10, DDX17, HJURP, ARL8A, GEMIN4, MRPS2, PKNOX1, GTPBP3, STX5, FEN1, MAPK1IP1L, PJA1, DMAP1, HNRNPF, HSD17B4, FHL2, HAUS8, AVPI1, PNMA6A, REXO2, IST1, PITPNB,
RHNO1, GRWD1, FADD, IP6K1, BOK, EIF4A3, PI4K2A, SMAD3, DNAJC9, CDC42EP4, POLDIP3, TMEM177, AXIN1, MRPL58, CENPO, AURKB, MED10, PUF60, ABCF1, CD2BP2, NXF1, EFNA1, MED6, RAB8A, GNB1L,
RNF34, DNAJC5, UBC, MFAP1, EDN2, TSPAN5, MRFAP1, TENT5B, SMARCB1, SPSB2, CHMP1B, CCNB2, CDC20, FRMD8, EMC8, LUZP1, MAVS, LMCD1, ZNF579, MARCKSL1, BMP4, CHMP6, MRPS23, WWP2, TAF7,
ZCCHC3, DDB2, SNX11, RBBP6, TXLNA, DYNLL2, RNASE3, ARPC5L, E4F1, HBP1, MRPL10, IGBP1, DOK1, APOLD1, GJD3, JADE1, CDT1, CCDC102A, TRIM16, SRSF5, MCM3, KAT5, MCRS1, FBXL15, NDUFS2,
DTX2, LUC7L, POLR3D, MRPL46, CDCA2, TSEN54, SPPL2A, RNF216, STARD7, EGLN2, TRA2B, PRKRIP1, MED19, TMEM11, ABCF3, TRIM27, AURKA, INTS14, ZFPL1, CDPF1, ZNF593, SDHAF1, CHMP1A, FOXD1, PARP2,
CYREN, TMEM223, POLRMT, C11orf68, RXRB, WBP1L, SS18L2, CCDC97, ZNF574, RAB32, ING4, ILKAP, CSK, RAP2B, SCYL1, RABIF, LRRC47, CALM2, RTN4R, TIMM23, C6orf136, CDC25C, MELK, HMOX2, ASAP1,
PSMD3, FTSJ3, RNASE7, KIFC1, PCNA, MKI67, AKAP8, EMG1, IPO13, SMURF1, GRSF1, DIDO1, AFG3L2, ZBTB5, EMC6, KAT8, NIT1, DDX24, MRPL49, NOB1, GIT1, SLBP, NDEL1, BIN3, CEBPB,
CCDC32, XPC, MAP1S, ADNP2, SNW1, GID8, PLAGL2, CNOT1, EIF4E2, POLR1D, SFSWAP, SEC16A, IRF2BP2, UBIAD1, RBM15B, TPGS1, CENPA, MRPL41, MIEF2, SPSB3, PRPSAP1, CIAO1, PFDN1, GPRC5A, PLK1,
SIRT7, COLEC12, PACSIN2, SAFB2, TRIAP1, SAMM50, THAP11, FAM53C, SRSF7, ATG4B, TRMT2A, PLCXD1, ELOF1, MRPL16, ATF4, MED4, RHOG, NOP16, DNTTIP1, OSER1, BAK1, MRPS9, SLC38A2, PHF23, DNAJB2,
PTRH2, SPATA33, ZCCHC24, SREBF1, TARDBP, ASPHD2, PSRC1, MRPS17, THAP7, PPFIA1, MIURF, TOM1, RPL36AL, CCAR2, CNOT9, NLE1, PAQR4, SF3A1, DERPC, NR2F6, FARSA, CCDC85C, WDR74, CSRNP1, MRPL55,
VPS18, IRS1, RAB35, MUL1, KPNA2, NOP53, CSDC2, SNUPN, MALSU1, SIN3A, MSRB1, TNFRSF12A, CPSF7, SOX4, KLHDC2, RPRD1B, TMEM222, DPH5, MIMS1, ZFYVE27, RNF8, WDR33, PRPF4, YDJC, HIRIP3,
CXXC5, ZNF346, CHD4, ABT1, GGA3, TACO1, KIF18B, PMM1, MAPKAPK2, RP9, CASKIN2, HNRNPDL, CDK1, CACFD1, POLR2D, PAF1, NUDT2, ZNRF1, KRT18, OGFR, FDFT1, CCNJL, TRAF4, WRAP73, PSMG4,
TPST1, RASSF7, FBXO42, ORAI1, FZD2, NAT9, TRIM47, ZMYND19, UQCC3, PRAG1, DAXX, KNOP1, POM121, LRRC42, MRPL9, ASXL1, CDC42EP3, ZC3H14, HOXC11, PPP4R3A, ASB6, FBXL18, RSAD1, HPS4, TNRC18,
ARFGAP2, TIMM10B, SPATA2, XBP1, MRM3, AP5B1, PYGO2, MAPK14, TRAIP, PIAS1, PNMA1, ELFN1, TBCC, PIP4P1, NTHL1, DOHH, HIF1AN, HDAC7, TRIB3, ZNF689, SERTAD1, L3MBTL2, RBM14-RBM4, ASB1, TBC1D2,
JMJD4, KCTD14, ADNP, UBALD2, SRP68, ERVK3-1, CHST10, SPAG7, CHAF1A, TIPE1, CHTOP, RNF4, TSC22D1, ARMC7, CYTH1, PPP1R26, RSL1D1, ERBIN, CARD10, NR2C2AP, DSN1, PDRG1, N4BP1, FOXS1, CDK5RAP1,
INTS5, SNRNP70, TRAPPC4, NUP85, MGME1, RRP1B, YTHDF1, FAAP24, PPAN-P2RY11, EFNA4, TEX10, UBAP2L, RBM38, TEDC2, TRPC4AP, ARID1A, BYSL, EID2, PSMG2, TM2D2, PHC2, WAC, LONP1, NFKBIA, HERPUD1,
KCNN4, POC1A, ARCN1, PMPCA, TUSC1, TOR1AIP2, PHF13, KLHDC8B, PRMT2IP, TGIF1, ARHGEF39, ESPL1, METTL1, MTMR3, SNAPC2, PDGFA, DCP1B, EXOSC4, NTMT1, DNAJC30, ELP3, SON, CLK3, YPEL3, SYTL1,
INKA2, PNN, PPP1R13L, ERCC3, DCUN1D5, ANAPC7, SNX2, KCTD2, ZNF48, ARHGEF7, RELL1, EMILIN2, TSSC4, OTUD3, NCAPH, SCHIP1, RING1, HMGB2, SDHA, WNT6, ISCA2, LPIN1, TPR, LDLRAP1, YEATS2,
ADIPOR2, HDGFL2, DLGAP5, SRRD, PRKD2, ALDH1B1, TXNL4B, MTG1, PPP2R2A, PHLDB1, ARFGAP1, GUCD1, CTIF, ZNF410, AP5Z1, SIPA1, DENND5A, BUB1B, SMARCD2, BFAR, CASP3, LYPLA2, ANKHD1-EIF4EBP3, RBM28, EEF1AKMT4,
NASP, RCC1, COQ9, SLC20A1, SETD2, PSMD7, AP1G1, PML, TSPYL5, VPS25, ZNF749, NPLOC4, TIMM44, RBM6, SRSF4, TUFT1, MEX3A, ZNF3, RRP12, IRF3, SACK1D, NCBP2AS2, ANKRD11, OVCA2, REEP4,
CCNF, BCL2L1, BLCAP, TRIM26, MRFAP1L1, DPF2, RBM10, RAB40C, PELO, INAFM1, GET4, DDX5, ALKBH4, GNG5, BORCS5, STK24, CSTF2T, PHF20, SYTL3, TOMM70, SS18, SLC2A1, MRGBP, RPRD2, GORASP2,
SOX12, CCDC9B, ST20-MTHFS, PAFAH1B2, IRGQ, FXR1, TRMU, NEURL1B, HMOX1, SMTN, TGIF2, PIP5K1A, ACOT2, CDK11A, PPP1R8, FOXJ2, NCOA5, NUP214, ACIN1, MRPS11, RTKN, CYB561D2, PXDC1, VGLL4, YWHAH,
GTF3C4, DENR, ZNF740, TRIM32, BCL10, TPX2, PUS1, FANCE, SLC52A2, TOP2A, RPUSD3, ZDHHC5, CDCA3, C1orf35, EAPP, SLC19A1, CIAPIN1, TGFBRAP1, COG8, YIPF5, MRPL12, ISG20L2, SURF6, CYTH3, FLYWCH1,
ARFGAP3, ANKRD54, CLDN4, RECQL5, CBX2, BAIAP2, DGCR8, TRIP10, DHX57, CDC42SE1, MAP2K3, TRIR, TINF2, DNAJA3, JAGN1, MORF4L2, MON1B, UCK2, NUMA1, SPATC1L, PHLDB2, XRN2, LRRC14, CKAP5, PISD,
PPIL2, SUPT7L, DDX23, COX19, TBC1D13, AFDN, RUNX1, NR1D1, BMS1, QRICH1, UQCRFS1, DDX54, TUBD1, SERPINB6, ACOT1, ZBTB45, BMERB1, CCDC71, MTMR14, UBAP1, PHAX, TJAP1, ZNHIT2, ELMO2, BAIAP2L1,
FAM120B, KRT80, GIGYF1, BUB3, PIAS4, DNAJC21, TRAPPC12, COASY, REXO4, TNFRSF10B, SLC35C1, ROCK2, LSM14B, RANGAP1, SNRPG, CCSER2, SPECC1L, ARID5A, NSDHL, SMCHD1, CDK11B, SEPHS2, CTDSP1, TMEM97, MRPS27,
HMGXB4, RNF121, S100PBP, SEMA4C, RBM12, PPM1D, DCUN1D2, DCAF7, SHFL, NME6, RANBP3, ARF1, EGFLAM, THAP3, MCM10, ZNF691, SLC12A7, SATB2, TRRAP, HERPUD2, SCAND1, MRPL17, RNMT, NSUN4, DNMBP,
TIMM29, PRRC2A, DLGAP4, ZNF747, ZNF609, TIMM9, NCAPD2, NDE1, ZW10, SF3B3, DUSP11, PRPF6, DCTPP1, OPA3, NEDD9, UBE2O, LYPD1, TNS3, BIK, TMEM127, DGKD, LZTS2, DTYMK, SGF29, PLEKHO1,
CTDP1, SNX5, FAM110A, MRPL18, BBC3, NAA40, RAB11FIP1, PLXNB2, CCN2, PES1, ERAL1, IQSEC1, RHOF, RIMS3, DRC4, PKMYT1, GINS2, USP47, USP7, WDR26, MYO9B, CCDC127, OSBPL2, CTCF, SALL2,
RBM5, AFTPH, DYNC1LI1, FOSL2, RGS3, NOLC1, MOGS, SYNPO, SHB, TOE1, MAB21L4, CDKN1B, KNSTRN, TUBB2B, RTL10, RAB24, DTNBP1, COMMD2, TTC9C, ARFRP1, NFKBIL1, PDCD10, NPM3, RFC4, CCHCR1,
KIF23, PIGBOS1, BRD3, BCL11A, MRPS5, MARK3, CHAC1, CBR1, CREBBP, HMX2, SPSB1, PPIF, RBM22, VAC14, FJX1, PITX1, ZDHHC7, STRADA, RAB1A, RIPK1, SMYD5, C8orf58, RBM4, TP53RK, DDIT3,
TLK2, DAB2, PSEN1, RRM2, AMMECR1L, IBA57, TTC23, VDAC3, SLC25A19, ZC3H11A, CLSPN, METTL23, RUNX2, LRRC8A, PIF1, FAM111A, CREB3L4, SMIM3, CUEDC1, CNOT11, VAPA, MAX, TBC1D20, SMC4, ZSCAN29,
EPHB4, SLC61A1, SH3BP5, LCMT1, ARHGEF19, TEF, IKBKG, PDE4A, APBA3, DHX33, RBM23, SRXN1, GOLT1A, RIPK2, DAGLB, STIP1, MPP2, PPP1R9B, FANCA, ARL4C, HNRNPA0, CSTF2, RNF25, NISCH, UBE2Z,
TYW2, CSE1L, SLC35A4, TBC1D10A, CHST3, CARHSP1, CELF1, C9orf85, EIF1, TICRR, CALCOCO2, MFN2, B9D2, SRGAP2, EIF2S2, ARVCF, SRSF1, ZNF74, FZR1, CBX5, ZBED4, KDM5A, DVL1, SPNS1, GSK3A
